# CPC006 NOMO1 6H-hki-272-10.0

Organism: Homo sapiens
Source: Enrichr library LINCS L1000 Chem Pert
Set type: genes differentially expressed after treatment with a drug or compound
Resource: https://clue.io/

Up-regulated or higher (141):
ACAA2, ADCY9, ADH5, AIMP1, AKAP13, ALOX5AP, AOC3, APC, APMAP, ARHGAP28, ASB4, ASRGL1, ASS1, BATF, C1QB, C2CD5, C6orf47, CA12, CACYBP, CADM4, CAPN9, CBFA2T2, CBLL1, CCDC86, CCL25,
CD4, CDC14A, CDC14B, CDC20, CDC40, CDH3, CDHR1, CDK2, CDS2, CEP68, CEP76, CEP85, CFAP68, CHRND, CIZ1, CLCN7, CLPX, CLTA, CLU, COL8A2, COPS8, COPZ1, COPZ2, CPD, CRISP3,
CRK, CROCC, CSF2RA, CTNNAL1, CYP2R1, CYP2W1, DCAF10, DLGAP4, DNAH9, DNAJC6, DNAJC9, DUSP6, DYRK1B, EFNB2, EMG1, ENPP1, ENSA, EP400, EPOR, ERLIN1, EXT1, FBXO9, GABPB1, GJB3, GMNN,
GNG5, GRID2, GYS1, HEY1, HLA-DRA, HSPG2, ID4, IER3IP1, IFT81, IGHM, INF2, IQCK, ITGA4, JMJD7, JUN, KDM4A, LAMP2, LIMCH1, MAIP1, MAP2K2, MEIS3P1, MIA2, MLEC, MOG, MPC2,
MSX1, MT1G, MTMR7, MVB12B, NAV2, NAXD, NBR1, NCR3, NOTCH1, NR4A3, OR10J1, P2RY13, PCDH7, PCMT1, PIGF, PKLR, PLPBP, PPFIBP2, PPIA, PRKCI, PTGDR, PWP1, RAB3GAP1, REEP4, RPL39L,
SLC27A3, SNCA, STX1A, SUB1, TAPBPL, TBC1D1, TBX10, TDP2, TGFB2, TM6SF1, TMEM230, TRIM13, VWA7, XIST, XK, ZWINT

Down-regulated or lower (63):
ABHD5, ADAM3A, AP3S2, APOC4, APOD, ARHGAP15, ARHGAP35, ASMT, ASPH, ATF7IP, ATP6V1D, ATXN7L1, B4GALT1, BBS7, BCKDK, BCL10, BCLAF1, BIRC3, BIRC5, BLK, BMAL1, BRCA2, CASP1, CES2, CHD3,
CHMP1B, CHMP6, CHRNG, COBLL1, DIP2A, DNTTIP2, DSP, ELK4, ETV6, FOSL1, GAR1, GRIN2C, HCG4B, IFNA2, INHBA, KCNJ12, LOC100499177, LPAR2, NCOA3, NPR2, NR0B1, NR0B2, NR3C1, NR3C2, PMAIP1,
PNLIPRP2, PTPRK, PYY, QTGAL, RAB27A, RARB, RUSF1, TMEM242, TNIP1, UTP25, ZMYM2, ZNF287, ZNF862
